Gene list: Tizanidine
Species: Homo sapiens
Database: Harmonizome dataset DeepCoverMOA Drug Mechanisms of Action
Description: 2,1,3-Benzothiadiazole substituted at C-4 by a Delta(1)-imidazolin-2-ylamino group and at C-4 by a chloro group. It is an agonist at alpha2-adrenergic receptor sites. (Chemical Entities of Biological Interest Ontology, CHEBI_63629)
Link: https://pubchem.ncbi.nlm.nih.gov/compound/5487
Set type: drug perturbation
Association: gene-small molecule associations by differential expression of gene following small molecule perturbation
Measurement: protein expression by mass spectrometry

High expression (100):
NEK4, SASH1, AZGP1, CMC1, STRIP2, ZNF414, NCKAP1L, FOXC1, RCOR2, EPHB3, SUSD1, ZC3HAV1, UBE2F, PLEKHA2, ZNF264, B2M, TIFA, DTNBP1, ENO1, NDEL1, ACTBL2, ZGRF1, CD81, PFKFB1, SLF2,
OTUD7A, COBL, RPS25, PROSER1, USP30, PXMP2, PSMB9, ARSB, CCDC117, KCTD5, CAPZB, KMT2B, ZNF28, TIMM10B, FKBP1A, FBXW4, GNG5, TTLL5, PACSIN1, SET, GRHL1, RGP1, SLC39A3, TAB3, PHLPP2,
ELOC, ZBTB21, TFAP2E, SLC23A2, DCLRE1B, AHI1, H2AX, ZNF114, TET3, TIMP2, SPATA20, ANKRD26, NUBPL, C2orf76, UBE2B, AGTPBP1, ASTE1, EPOP, CCS, TIMM13, RPS6KB2, TRIM62, MINDY2, C19orf47, PRKAR2B,
ZSWIM9, CASP10, CENPP, TRIM37, IQGAP2, ABL2, BTBD8, PFKFB4, METTL15, YBX3, FBXW7, TMEM131L, KDM3A, TBC1D22A, TTC7B, DEPDC1, POTEE, SENP7, S100A6, COA5, DYNC2I1, ANKH, PCBD2, ZNF431, ARG2

Low expression (100):
NPHP3 ZBTB47 SLC61A1 VASN PPP2R3C PLEC PLXNB1 GRAMD2B DEPDC7 CUL9 MSL3B NAPEPLD MTHFD2L MYBL1 RAB20 TAPT1 HMOX1 SYNE3 TPCN1 LSM7 ZNF669 ZCCHC10 BOK ANO10 ZNF646
COX11 C18orf32 LYST STK17B KLHL2 PHETA1 TMEM160 EIF4G1 LSM12 CAPN15 SLC9A6 ASAP3 LETMD1 FLYWCH1 YAP1 DUSP4 TM2D3 NUCB1 VPS72 RNF7 ZFAND3 MSL3 B3GALNT2 ZNF587 VIM
CEP290 HAUS7 ABCB1 CCNDBP1 TMEM184A TPST1 NLRX1 UBIAD1 ZBTB38 CKM KCTD13 TSC22D2 ACD VWA5B2 HSH2D SERPINE1 NEIL1 HSP90AB4P PEX19 ZEB1 AP1S2 PIP4P2 ABITRAM UBQLN1 PHLDB3
ORC3 GSTO2 FYTTD1 TCP11L1 CHST12 ZFP36 TCHP DIXDC1 ZNF552 SEZ6L2 MCRIP1 SLC31A1 ZNF428 MKRN1 DTX2 ARHGAP32 MANEA ABAT DLG1 GATC E2F3 CSNK1D ITGA6 OTUB2 ABCF1
